Organism: Homo sapiens
Source: Harmonizome dataset NIBR DRUG-seq U2OS MoA Box Gene Expression Profiles
Set type: drug perturbation
Association: gene-drug perturbation associations by differential expression of gene following drug perturbation
Measurement: gene expression by RNA-seq

Increased expression (12):
- TMEM258 (transmembrane protein 258)
- RPS13 (ribosomal protein S13)
- RPL37 (ribosomal protein L37)
- RHOG (ras homolog family member G)
- RNASEH2C (ribonuclease H2 subunit C)
- ATP5PO (ATP synthase peripheral stalk subunit OSCP)
- LGALS1 (galectin 1)
- NDUFA11 (NADH:ubiquinone oxidoreductase subunit A11)
- ELOB (elongin B)
- FAU (FAU ubiquitin like and ribosomal protein S30 fusion)
- UBA52 (ubiquitin A-52 residue ribosomal protein fusion product 1)
- RPL19 (ribosomal protein L19)

Decreased expression (3):
- CLSTN3 (calsyntenin 3)
- CKAP5 (cytoskeleton associated protein 5)
- PKM (pyruvate kinase M1/2)

Gene list: AE-19-ZK31_1uM
Dose=1uM, Prinomastat, Angiogenesis Inhibitors;MMP-9 (Gelatinase B) Inhibitors;MMP-2 (Gelatinase A) Inhibitors targeting MMP2, MMP9, MMP14, MMP11, MMP15, MMP16, MMP17, MMP19, MMP23A, MMP20, MMP27, MMP28, MMP21 (Novartis, 466151)
Link: https://pubchem.ncbi.nlm.nih.gov/compound/466151
